Organism: Homo sapiens
Source: Harmonizome dataset NIBR DRUG-seq U2OS MoA Box Gene Expression Profiles
Set type: drug perturbation
Association: gene-drug perturbation associations by differential expression of gene following drug perturbation
Measurement: gene expression by RNA-seq

Increased expression (4):
CSNK2B, TPSB2, PGA3, OVOL1

Decreased expression (3):
- ZC3H18 (zinc finger CCCH-type containing 18)
- ZNF740 (zinc finger protein 740)
- DUSP14 (dual specificity phosphatase 14)

Gene set: AB-83-EW00_1uM
Dose=1uM, 1,3-Dipropyl-7-methylxanthine (Novartis, 161713)
Link: https://pubchem.ncbi.nlm.nih.gov/compound/161713
